Organism: Homo sapiens
Source: Enrichr library Aging Perturbations from GEO
Set type: genes differentially expressed between older and younger samples
Resource: http://www.ncbi.nlm.nih.gov/geo/

Up-regulated or higher (279):
ABCA1 ABCB10 ABCE1 ACAD11 ACOD1 ACSL1 ACTA2 ADAMDEC1 ADAP2 ADGRG5 ADM ADORA2A AHSA2P AK3 ALCAM ALDH2 ANGEL2 ANPEP AQP9 ARB2A ARHGAP4 ASPM B4GALT1 BCL3 BCL6
BIN3 BTAF1 BTG2 C2 CASP5 CCL2 CCL23 CCL3 CCL3L1 CCL3L3 CCL4L1 CCL8 CCSER2 CCT6B CCT8 CD14 CD164 CD69 CD93 CEBPD CENPK CES1 CFAP410 CHD9 CHPT1
CHUK CIDEB CISD2 CLEC2B CMTM6 CREBL2 CRIPAK CTSS CXCL1 CXCL2 CXCL8 CYBC1 CYP1B1 CYRIB CYTH4 DAPK1 DCANP1 DDIT4L DDX24 DDX3Y DNAAF1 DNAJC15 DOC2B DORIP1 DUSP19
EBI3 ECHDC3 EGR1 EIF1AY EPB41L3 EPHA1 EPSTI1 ETV3L FAM171A1 FAM76B FAR1 FASN FCHO1 FFAR2 FHIP2A FOLR3 FOS G0S2 GBP5 GCM1 GDPD2 GDPD5 GGA2 GJB2 GMFB
GOLT1B GPR65 GRPEL2 GSTM3 H3-3B HAPSTR1 HCK HERC5 HIF1A HLA-C HLA-DPB1 HLA-DRB3 HMOX1 HNRNPLL HOPX HOXB2 IDO1 IDUA IFI44 IFI44L IFIH1 IFITM3 IKZF5 IL1A IL1B
IL6 INTS8 IRF8 ITCH-IT1 JAM3 KAT6A KCNH4 KCNMB1 KCTD10 KDM5D KDSR KIDINS220 KLHDC2 KLHL28 KPNA3 KRT72 KRT73 LAG3 LIPA LOC541473 LZTFL1 MAP3K7CL MAPRE3 MCOLN2 MIAT
MILR1 MINDY3 MRPS30 MS4A7 MTMR6 MX2 MYLIP N4BP2L2 NAB1 NAP1L3 NAP1L5 NAPSB NFKB1 NIPSNAP2 NLRP3 NMT2 NPEPL1 NR1D2 NSRP1 NUP160 NUP210 OBI1 OLR1 OSBPL11 OSM
PALD1 PAN3 PAQR3 PBX3 PCM1 PCNT PDCD4 PDE4D PEX6 PGAP3 PHIP PID1 PIK3AP1 PLCL1 PNISR PNN PPFIBP2 PPP1CB PPP1R2 PROK2 PSTPIP2 PTMS RAB31 RAB33B RABEP1
RADX RBM47 REL RGL1 RHBDD2 RIN2 RNF10 RNF138 RNF157 RPL22L1 RPS4Y1 RPS4Y2 RRP12 S100A12 S100A8 S100A9 SBNO2 SC5D SEC24A SERPINB2 SLC15A3 SLC22A5 SLC25A13 SLC25A23 SLC25A37
SLC30A9 SLC39A8 SLC46A2 SLC6A12 SLC7A5 SLC9A8 SMPDL3A SNORD14A SNX25 SOCS3 SPATA31H1 SPON1 SPPL3 SRXN1 STAMBPL1 STAT4 STOM SUCLG2 SWAP70 TBC1D15 THBS1 THUMPD3 TLR8 TMED7 TMEM119
TNFAIP2 TNFRSF13C TOX2 TP53INP2 TRIB1 TRIT1 TTC32 TTC7B TTF2 ULK2 USP9Y UTY VAV1 VCAN WASHC4 WDR48 WEE1 XRN1 YPEL5 ZBTB11 ZBTB2 ZBTB33 ZFP37 ZFY ZNF181
ZNF679 ZNF75D ZNF791 ZNF91

Down-regulated or lower (321):
SP100, PDCD2L, CENPB, ICAM2, SLFN5, PAQR8, BTN3A2, PPDPF, PSME2, CADM1, EEF1A2, RNASEK, VKORC1, RABAC1, SOX8, MT2A, RPS4X, EZR, ID3, PRELID1, HACD1, NPC1, KHSRP, NDUFB2, CSTB,
DDI2, SEPTIN6, CD40LG, RPL12, SNRPF, NDUFB5, ATP5MF, PLLP, CSNK2B, BIN1, MAP2K2, RPS5, HLA-A, PRDX5, TBCA, PRKCE, ATP6V0E2, SDR39U1, VPS35, SELENOW, AKR7A2, GTF2H5, TNFRSF18, SIRAL2, DEFA3,
SERF2, CLPP, ANP32A, IFNAR2, TMEM109, TOMM5, RNF181, MT1A, NENF, TUBB2A, CEP68, CYSLTR1, ACKR5, LIME1, FBLN5, TMSB10, CRIPT, NDUFA11, MBP, SLC75A1, RGS10, TUBB4B, ARL17A, TRMT112, M6PR,
GFI1, MYL6, TMEM141, CD96, MPI, CERS5, CNIH4, GPA33, PPIAL4A, NDUFS5, TMSB15B, CSGALNACT2, MEA1, MSN, SNORD13, C17orf75, DDIT3, H4C14, UTP23, H2BC12, ST6GALNAC6, APBB1IP, NDUFB10, COX5B, PIAS4,
ATP5MK, MIF, CNDP2, VAMP4, HLA-G, CDR2, SNX3, CD3G, APOBEC3A, BEX5, PRKX, MRPS5, HEBP2, WASHC3, OXNAD1, RPS19BP1, HSPB1, CTNNAL1, SPTBN1, ISG20, ADTRP, FHIT, PYCR2, MARCHF11, RNU11,
RPA2, INO80B, POLE4, NGLY1, SPSB2, SURF1, ARL2, NOSIP, PHACTR2, PPP3CA-DT, TUBA1C, CD52, NOP10, DNLZ, TRAPPC4, UBAP2L, EPB41, RPS26, EXOSC3, POLR1H, PTPRC, TNFRSF4, CBX6, GTPBP8, MRPL17,
SNRPD3, PSMB9, MRPL53, MYL12B, MRPL34, EIF3K, ADSL, CALM3, LAX1, SH3KBP1, JAML, APRT, FADD, MLLT6, MFHAS1, CYSTM1, MICOS13, MGC72080, SNHG5, TAF10, ITGA2, GZMH, SH3BGRL3, COMMD6, CRIP1,
NINJ2, TRAPPC2B, C3AR1, BEX2, RWDD3, ZC3H10, CKS1B, DEFA1B, CHMP4A, MED17, ECI1, MRPS6, HINT1, NDUFB6, AP2S1, PKIA, AEN, MRPL23, MRPL21, PLAG1, NMB, PDCL3, TPGS2, MT1F, CD27,
SLC5A3, MGST3, LSM4, PRICKLE4, TAGLN2, SRP14, CNPY2, SNORD46, DBI, HES4, SLC7A6OS, DDA1, NDUFA3, S100A11, IL23A, MT1X, SLC9D1, BRI3, COA4, SCARNA9, TACSTD2, CFL1, TSLIG2, S100A10, HSPA1A,
RNF167, OCIAD2, PRDX1, FN3KRP, HIGD2A, LDLR, TIMM10, MFF, RPL31, SUSD3, SNORA7B, TMEM179B, VPS28, GVINP1, H1-2, GNG8, HNRNPA1P33, RPL19, NMRK1, HDGFL3, CDC34, MRPS17, PPP1R14B, LRRN3, NAPRT,
ARG2, CHST7, LOC283070, TIAM1, PRR5L, ITGB1BP1, TNFRSF10A, NOG, ARPC1B, H2AC4, COA7, CFLAR, BEX3, ISCA2, NUDT5, GLIPR1, NDUFB11, PPP1CA, GPX7, FASLG, NDUFB7, CCDC167, DEFA1, UBFD1, ATP5PF,
TMEM204, SNRNP25, TSPAN5, FAM107B, RN7SK, DDX27, XIST, HDDC2, MGST2, ACTN1, SUMO2, TMEM160, HNRNPA3, H2AC6, ST6GALNAC1, IRAG2, ZNF815P, PSMB2, CDK5R1, ORMDL2, PSMB10, ZDHHC16, CCR4, PASK, LAGE3,
EGR2, SCO2, CD5, FIS1, GNL3L, EVL, GTF2IP1, ATP1B1, VAMP5, NDUFA10, CD7, C12orf57, PFN1, PPA1, XRN2, RNF175, RPL13, TNIK, DENND2D, LCN2, YWHAB

Gene list: Human CD4+lyphocytes 29 years vs 40 years GSE62373 aging:152
Study: GSE62373
